Organism: Homo sapiens
Source: Enrichr library HDSigDB Human 2021
Set type: gene signatures collected for Huntington's disease research
Resource: https://www.hdinhd.org/

Genes (155):
CEP68, BHLHA15, RUFY3, PITX3, GSN, SPRN, DNAJC11, FBLN5, SRP68, RAB3D, KTN1, TXNDC12, EDNRA, SLC4A9, ENTPD7, LAMA2, THEMIS, FHL1, MED12, SYVN1, IER3IP1, HTT, NARF, TBX20, MAP3K21,
LNPEP, LHPP, FGD4, SAR1A, SEMA5B, TIPE1, EMP2, FGFR2, MINDY4, CDK14, AQP4, PDGFRA, ADAMTS2, LRRC41, KTI12, GALNT11, LUM, MS4A4A, DIPK1A, C4BPA, NUP93, ALAS2, PDE12, TNS3, CADM1,
SULT1E1, UBE2O, RNF152, RASSF6, SAA1, CLASP2, EIF1AY, PBXIP1, TMEM167A, BMP5, FEN1, ARHGAP6, CDC14C, PIK3R3, EIF2B4, MS4A4E, SLC25A22, BSCL2, SETBP1, EFEMP1, UBXN4, TMEM39A, TGFBR3, BYSL, GPC6,
ADAMTSL1, PACS1, FTSJ3, KLHL24, SRPRB, RINT1, RRAGA, SMIM1, EPB41L1, DCN, ANGPTL2, NOL12, HHIP, SESTD1, ABCB1, ARHGEF16, NGEF, FNIP1, G6PC1, APPL2, SRP19, SNCA, TSC1, RRP12, FITM1,
GABRA3, DCLK3, GRHL1, DNTT, NOA1, QRSL1, MTMR11, RTF2, MARF1, FGF21, PRRC1, ZNF25, ZAP70, ST3GAL3, SAA2, ADAMTS7, CSAD, FAM25A, QSER1, TRAPPC2, TNC, OGN, FAM25C, TCAF1, THOC5,
FAM25G, SGCE, GPC1, JADE1, TYSND1, SCD, ECM1, STX5, AEN, CBX7, PAM, EIF1AX, CHD2, RBMS3, THBS2, CNN3, KLF12, SEC23B, CDC14B, ADAMTS13, SGMS2, POMP, ACE2, CDS2, SEC22B,
TMEM51, MINDY2, ARAP2, TNRC6A, ATG13

Gene list: CAG Length-Dependent Genes In 2 Mon Mouse Liver PMID26900923
Study: PMID:26900923
